# Receptor Accessory Play Choice GSE87694 1

Organism: Mus musculus
Source: Enrichr library RNAseq Automatic GEO Signatures Mouse
Set type: genes differentially expressed between conditions of a GEO RNA-seq study

Up-regulated or higher (250):
Abracl, Acox2, Actl6b, Alad, Arrdc1, Arsi, Atf4, Atp5mc3, Atp6v0e, Atp6v1g3, Atp8b4, Rad54l, AW146154, Basp1, Baz1a, BC055324, Bloc1s2-ps, Bola2, Brap, Cacna1e, Calb2, Ccna2, Ccnb1, Cd300ld2, Cd55,
Cdca3, Cdca5, Cebpa, Cenpf, Cep152, Chaf1a, Chrna10, Cib2, Ckap2l, Clspn, Cntnap5a, Coch, Cotl1, Crabp1, Crabp2, Ctdsp2-ps, Cxcr4, Cyp2b10, Cyp4v3, Dach1, Dact3, Dand5, Dbf4, Dbn1, Dctn2,
Dlx6, Emp2, Enho, Entrep2, Epb41, Fads2, Fam171a2, Fcgrt, Fdps, Frmd4a, Gap43, Gm10175, Gm10263, Gm11625, Gm12693, Gm13123, Gm16433, GM20499, GM20721, Gm2163, GM26602, Gm3033, Gm3563, Gm4518, Gm7488,
Gm8603, Gmnn, Gng8, Gpc2, Gucy1b2, H2ac23, H3f3a-ps2, Hdac2, Hdac3, Hes6, Hmga2, Homer3, Hsbp1l1, Igf2bp2, Igsf9, Isyna1, Jpt1, Jpt2, Kdelr3, Kif11, Kif18b, Kif2c, Klhl14, Klhl31, Lmna,
Lrig3, Lrrc42, Lyg2, Mamstr, Mc1r, Mcm2, Mcm3, Mdk, Med26, Mex3a, Mlxipl, Mrpl10, Ms4a14, Msantd3, Msi1, Mybl1, Myl6b, Nans, Ncapd2, Ndufs8, Neurod1, Nhlh2, Nrep, Nusap1, Ociad2,
Olig1, Olig2, Or10ab4, Or10d1, Or10k2, Or12m1-ps1, Or1j11, Or1l4, Or1n1b, Or2aj4, Or2p2, Or2t26, Or2v1, Or2v2, Or2y1c, Or4a27, Or4e2, Or4f4-ps1, Or4k15, Or4k47, Or4k5, Or4s2b, Or4x15, Or51a43, Or51b6,
Or51d1, Or51e1, Or51e2, Or52d3, Or55b4, Or5ac22, Or5b12, Or5b94, Or5d18, Or5d40, Or5v1b, Or6c209, Or6c210, Or6c35, Or6c66, Or6c75, Or6c88, Or6p1, Or6z6, Or8b8, Or8g37, Or8j3b, Or8k23, Or8k31, Or8k32,
Or8k33, Pawr, Pcdh11x, Pcdh8, Pcdhga8, Phf21b, Plac9, Plk4, Psmb7, Psmc3, Psrc1, Ptms, Pxdc1, Qdpr, Qpctl, Racgap1, Ran, Ranbp3, Rbmx2, RP24-447D19.3, Rpl28, Rpl31, Rpl34, Rpl35a, Rpl37a,
Rpl41, Rplp1rt, Rps15a, Rps23, Rps24, Rps25, Rps27, Rps28, Rsad2, S100a10, S100a6, Scg2, Sdf2l1, Shprh, Slc1a5, Slc2a1, Slc50a1, Sncaip, Snrpa, Snrpd1, Snrpe, Spata22, Sptb, Stap1, Stil,
Stmn1, Stx8, Taar6, Thsd7b, Tjp3, Tmem14c, Tmem200a, Tmem208, Tmsb10, Top2a, Tpx2, Traf3ip3, Trp53rka, Tspo, Tuba1b, Tubb2b, Ube2d1, Usp18, Vangl2, Vmn1r-ps144, Vmn2r29, Vmn2r42, Zbtb8b, Znf41-ps, Zpld2

Down-regulated or lower (250):
Cdh23, Pcdh10, Or8g26, Scn5a, Sec14l5, Stmn4, Slc8a1, Or6f2, Ttll6, 4930516K23Rik, Or13a27, Tollip, Or10j7, Stom, Or8j3, Or52ac1, Carns1, Or13g1, Or7g29, Or10ag59, Slc24a2, Fhad1, Or7r1, Jakmip1, Dcdc2a,
Nqo1, Syt1, Lingo1, Rprm, Kcnj2, Or2y14, Or2b4, Pcolce2, Or13e8, Or4k15b, Pappa, Or2n1d, Or13a18, Or4c127, Tspan7, Tmem64, Ric8b, Or52k2, Or4x18, Or1e29, Or2n1e, Snap25, Or8d2, Or6a2, Or4d10c,
Dnm1, Or8s8, Or6b9, Or8h7, Or10g1b, Or4c58, BC049352, Katnip, Or52a5b, Or6ae1, Or2t43, Brinp2, Nxph3, Epb41l3, Or5b95, Or2ad1, Kcnc4, Ano2, Umodl1, Pirt, Or8b54, Pde4a, Or2ak4, Cnga4, Ankrd33b,
Or5h22, Kcnmb3, Tmem178b, Or52ab7, Epha5, Or5w16, Ctxn3, Fam163b, Or4c120, Or51ah3, Or2av9, Syngr1, Ypel4, Pcdh9, Or12j5, Kcna5, Psen2, Vwa3a, Sult1d1, Trim45, Or10j27, Scn3b, Cfap69, Or52d13, Or52r1b,
Syp, Or10g1, Kcnh3, Clstn2, Kif19b, Eml2, Pde1c, Atp8b3, Gria2, Faim2, Mapk10, Kcna6, Or10a4, Slc17a6, Or2ag12, Or5t5, Or7a40, Cnga2, Ppargc1a, Or56a5, Or8k27, Or5p78, Atp10d, Eml5, Tmem117,
Plxna3, Impdh1, Or4c126, Or7g27, Ppp2r2c, Kcns3, Or5b107, Or2w1b, AC109138.1, Or2w2, Or52n3, Or2l5, Rtp2, Gm20715, Mslnl, Ckb, Or6c3, Or8b46, Adam23, Slc12a5, Or11g25, Drd2, Reep1, Adcy3, Or1e30,
Galnt15, Trarg1, Pcdhb1, Or5k3, Or4k44, Or10q12, Spef2, Or11m3, Scn4b, Zfp523, Or5m5, Stoml3, Or2b6, Gadl1, Or4a70, Hdac9, Dlg2, Or5b21, Igsf8, Slc1a2, Epb41l1, Or8b4, Omp, Or8b3, Or2h1b,
Or2t29, Or1o1, Kirrel3, Etv4, Cmip, Nfe2l2, Necab1, Or2ag1, Iqub, Gnal, Or13a26, Or4a74, Or1f12, Or5h17, Togaram2, Ak1, Elmod1, Or7d11, Or2ag17, Fgf12, Plekhb1, Or4c122, Pex5l, Chga, Or2d36,
Dyrk4, Cadps2, Gpr158, Kcnn2, Cntn4, Nrp1, Or2w1, Or4c3, Dner, Or8b56, Or5b109, Fam131c, Rtp1, Fam217a, Scn8a, Or13p10, Efr3b, Cep83, Atcay, Or56b1, Slc4a4, Pnma8a, Or52e8, Or5d16, Mmp24,
Nsg1, Or4a69, Or4k15c, Lrrn1, Or10w1, Nmnat2, Sema6c, Or8h9, Or7g20, Or52h7, Or4c119, Synj2, Lpcat4, Or4c35, Syn2, Or9k2, Or2y1d, Or13a22, Or4c15b, Or12j4, Or2a54, Sema7a, Or8k1, Cngb1, Fam81b

Study: GSE87694
